# AE-04-DX45_10uM

Organism: Homo sapiens
Source: Harmonizome dataset NIBR DRUG-seq U2OS MoA Box Gene Expression Profiles
Set type: drug perturbation
Association: gene-drug perturbation associations by differential expression of gene following drug perturbation
Measurement: gene expression by RNA-seq

Dose=10uM, (R)-2,3,4,5-Tetrahydro-8-chloro-3-methyl-5-phenyl-1H-3-benzazepin-7-ol, DRD5 antagonist;Dopamine D5 Antagonists;DRD1 antagonist;Dopamine D1 Antagonists targeting DRD1, DRD5 (Novartis, 3036864)

Increased expression (9):
- NONO (non-POU domain containing octamer binding)
- DHRS2 (dehydrogenase/reductase 2)
- DHPS (deoxyhypusine synthase)
- MYL6 (myosin light chain 6)
- ABHD14B (abhydrolase domain containing 14B)
- RPL8 (ribosomal protein L8)
- RPL18A (ribosomal protein L18a)
- PPDPF (pancreatic progenitor cell differentiation and proliferation factor)
- RPS11 (ribosomal protein S11)

Decreased expression (1):
- RPS3A (ribosomal protein S3A)

Link: https://pubchem.ncbi.nlm.nih.gov/compound/3036864
